# ketoprofen

Organism: Homo sapiens
Source: DSigDB
Evidence: expression signature from Connectivity Map microarrays

Down in PC3 cells (6):
GINS4, GUSBP3, GUSBP9, LOC100653061, LRRC37A3, TRMT2B

Up in PC3 cells (9):
- ZMYM2 (zinc finger MYM-type containing 2)
- AP2B1 (adaptor related protein complex 2 subunit beta 1)
- ANP32A (acidic nuclear phosphoprotein 32 family member A)
- LINC00273 (long independently transcribed non-coding RNA 273)
- APP (amyloid beta precursor protein)
- KAT6A (lysine acetyltransferase 6A)
- RCC1 (regulator of chromosome condensation 1)
- RAD23B (RAD23 nucleotide excision repair protein B)
- TAF15 (TATA-box binding protein associated factor 15)
